Organism: Mus musculus
Source: BioGRID ORCS
Library: mTKO (mouseTKO) (CRISPRn, knockout, Cas9)
Format: Pool, positive and negative selection
Genes scored: 19032
Analysis: DrugZ
Hit criterion: Score.2 (FDR) < 0.05
Study: Lawson KA (2020), PMID 32968282

Hits (451):
Cflar, Cep55, Socs1, Rbck1, Atg101, Arf6, Vdac2, Tnfaip3, Atp13a1, Icmt, Arl14ep, Map3k7, Vps4b, Ist1, Fitm2, Bcl2l1, Ptpn2, Tecr, Tmem127, Ube2n, Pdcd6ip, Rnf31, Usp18, Cmas, Stub1,
Pced1b, Tax1bp1, Atg3, Pigc, Atg7, Zfr, Mcl1, Susd6, Pigx, Pigl, Pdcd10, Piga, Fis1, Rb1cc1, Tbk1, Pigw, Ikbkg, Rhoa, Cers2, Acsl4, Pigh, Pigyl, Elovl1, Chmp5, Gls,
Emc3, Dnajc13, Mpi, Elmo2, Selenoi, Lrp10, Pcyt2, Tbl1x, Steep1, Irf2, Ilf2, Srm, Zc3hav1, Traf2, Nmnat1, Atg12, Hdac1, Etnk1, Cdk13, Rab5c, Ubp1, Rer1, Wipi2, Agps, Pigo,
Klf3, Pdxk, Tab2, Jmjd6, Tpr, S100pbp, Cs, Ippk, Trim28, Kif14, Gna13, Pex16, Cdc42, Csnk2a2, Bcap31, Chmp1a, Med25, Vps35, Gss, Bcl2, Traf3, Emc8, Pex7, Itpk1, Raf1,
Uxs1, F8a, Dscc1, Gosr1, Pfdn5, Pex5, Fech, Yipf5, Pex13, Rgp1, Arid2, Atg5, Pik3c3, Kat2a, Fbxo7, Chp1, Psenen, Psmf1, Gale, Smarcb1, Gnb1l, Snrnp70, Ric8a, Rnaseh2a, Sin3a,
Nadk, Mia2, Rprd2, Ufl1, Peds1, Carm1, Srp68, Hirip3, Ipmk, Cd274, Atg14, Pabir1, Gbp2, Ogfr, Pigm, Cdc50a, Pex1, Zc3h4, Npm1, Eloc, Thrap3, Ptpn1, Gnpat, Chic2, Srp72,
Rnf4, Otulin, Strap, Thap12, Pgap2, Tmem245, Rbms1, Chmp2a, Pigq, Srrt, G6pdx, Get3, Tiparp, Khnyn, Elac2, Srp9, Pex12, Psen1, Dmtn, Dcp2, Pigb, Pigp, Ccne1, Eri3, Atg10,
Ppp1r2, Rrn3, Atmin, Pigv, Chmp4b, Enpep, Galnt1, Scaf4, Mphosph6, Naa35, Slc25a22, Ccnb1ip1, Srp19, Ier3ip1, Pdhx, Pigu, Hexim1, Rab14, Zfp574, Sp3, Rab35, Upf1, Tmem230, Lsm10, Ncor2,
Vps4a, Far1, Elavl1, Ankrd34a, Prpf40a, Usp37, Sacm1l, Ska2, Ncstn, Ppp1r10, Rpusd2, Ngly1, Tapt1, Wwp2, Phf23, Setdb2, Stard7, Smarca4, Sarnp, B4galt1, Cdca7, Rab7, Nudt2, Crkl, Cebpb,
Ubxn2a, Ep400, Tk1, Tbck, Mgat1, Arhgef7, Emc6, Rbpj, Zfp608, Prrc2b, Pkn2, Lias, Pdha1, Zbtb2, Ripk1, Yap1, Calhm1, Haus6, Dut, Pigt, Slc4a7, Arpc1a, Emc1, Prrc2c, Wtap,
Mta2, L3mbtl2, Taok1, Nav2, Tmem161b, Mzb1, Uspl1, Rab2a, Actb, Ints5, Pex3, AAdacl4fm3, Amd1, Cnst, Nudt4, Cept1, Grsf1, Sema3a, Htr2c, Smad7, Figla, Pprc1, Tsc2, Rpl3l, Mto1,
Nae1, Ptcd2, Sult1c1, Nudt21, Ednra, Psmb6, Dnlz, Acy3, Mtg1, Tedc2, Ezhip, Medag, Ctcf, Or10h28, Acsf3, Cars2, Kntc1, Cpsf6, Vcam1, Rars1, Slc7a1, Or2t44, Nbas, Tnfrsf1b, Thoc6,
Khdrbs1, 4921528I07Rik, Ssr3, Slc25a37, Arid3b, Nagpa, Ppp1r35, Inpp5k, Ndufc2, Naa10, Ndufb3, Nploc4, Mrgbp, Men1, Ndufaf6, Alg10, Rdh11, Sp2, Pdss2, Fam120b, Timm17a, Ndufa10, Or1b1, Cnot8, Sytl3,
Mrpl45, Gm43796, Acad9, Zeb2, Runx1, Mtrf1l, Prrx1, Gpi1, Ndufv2, Nxt1, Cript, Mamld1, Txnrd2, Ehmt1, Cbfb, Alg3, Foxp3, Ppp2r3c, Ube2g2, Kif23, Atp2c1, Mrpl40, Pgp, Fbxw7, Psmb9,
Ctdnep1, Cnep1r1, Plekhb1, Cstf1, 4933405L10Rik, Brd9, Tmem69, Otud5, Tubd1, Cep43, Wiz, Tnfrsf1a, Gnptab, Cfap298, Gm9923, Ganab, Slc25a32, Polr3k, Sem1, Chchd5, Cop1, Dda1, Iws1, Tfap4, Mtif2,
Rtn4ip1, Prkcsh, Ddx39b, Gabpa, Npc2, Alg12, Dnajc8, Kat6a, Gprin3, Atp5pf, Skint2, Atp5pb, Pdia3, Klf16, Nifk, Gtpbp3, Psme1, Lamtor4, Atp5me, Rce1, Ndufa5, Gart, Runx2, Bola3, Lamtor5,
Ubr5, Coq7, Rraga, Dph5, Tubb4a, Psme2, Atxn7l3, Fen1, Lamtor1, Brpf1, Gfm2, Det1, Stt3a, Prepl, Mcts1, Atpaf2, Nop58, Alg5, Flcn, Lamtor2, Denr, Dohh, Shmt2, Setd2, Dot1l,
Tbpl1, Alg6, Nrdc, Alg8, Rragc, Irf1, Calr, Spen, Zcchc14, Mogs, Rbm15, Ifnar2, Ifnar1, Erp44, Stat2, Irf9, Erap1, B2m, Tapbp, Tap2, Tap1, Jak2, Ifngr1, Ifngr2, Stat1,
Jak1

Screen: Increased or decreased cancer cell sensitivity to activated cytotoxic T lymphocytes in CT26, cytotoxic T lymphocytes (CTLs)
Genes with a positive z-score confer resistance to cytotoxic T lymphocytes upon KO. Genes with a negative score confer sensitivity to cytotoxic T lymphocytes upon KO.
Cells: CT26 (Colonic Cancer Cell Line)
Setup: T cell exposure, 17 Days, cytotoxic T lymphocytes (CTLs)
Phenotype: cell proliferation
